# LJP005 MCF10A 24H-neratinib-0.37

Organism: Homo sapiens
Source: Enrichr library LINCS L1000 Chem Pert
Set type: genes differentially expressed after treatment with a drug or compound
Resource: https://clue.io/

Up-regulated or higher (104):
- MAN2B1 (mannosidase alpha class 2B member 1)
- EPHX1 (epoxide hydrolase 1)
- NEBL (nebulette)
- PTN (pleiotrophin)
- PSAP (prosaposin)
- SCNN1A (sodium channel epithelial 1 subunit alpha)
- PHGDH (phosphoglycerate dehydrogenase)
- KRT19 (keratin 19)
- MT1X (metallothionein 1X)
- ORAI3 (ORAI calcium release-activated calcium modulator 3)
- GAA (alpha glucosidase)
- RAB31 (RAB31, member RAS oncogene family)
- MMP7 (matrix metallopeptidase 7)
- MUC1 (mucin 1, cell surface associated)
- CD163 (CD163 molecule)
- CA12 (carbonic anhydrase 12)
- ALDH2 (aldehyde dehydrogenase 2 family member)
- LEFTY1 (left-right determination factor 1)
- CFD (complement factor D)
- MXRA5 (matrix remodeling associated 5)
- MAGEA3 (MAGE family member A3)
- CP (ceruloplasmin)
- RARRES1 (retinoic acid receptor responder 1)
- TSC22D3 (TSC22 domain family member 3)
- H2AC25 (H2A clustered histone 25)
- IDO1 (indoleamine 2,3-dioxygenase 1)
- DLG5 (discs large MAGUK scaffold protein 5)
- C1S (complement C1s)
- KCNMA1 (potassium calcium-activated channel subfamily M alpha 1)
- NOP53 (NOP53 ribosome biogenesis factor)
- CLU (clusterin)
- ABHD4 (abhydrolase domain containing 4, N-acyl phospholipase B)
- GPNMB (glycoprotein nmb)
- ELF3 (E74 like ETS transcription factor 3)
- PLCB1 (phospholipase C beta 1)
- DLK1 (delta like non-canonical Notch ligand 1)
- SCPEP1 (serine carboxypeptidase 1)
- QPRT (quinolinate phosphoribosyltransferase)
- SESN1 (sestrin 1)
- F13A1 (coagulation factor XIII A chain)
- MAGEA6 (MAGE family member A6)
- ADGRG1 (adhesion G protein-coupled receptor G1)
- TMT1A (thiol methyltransferase 1A)
- CD14 (CD14 molecule)
- GLUL (glutamate-ammonia ligase)
- FBLN1 (fibulin 1)
- NBPF10 (NBPF member 10)
- ALDH3A1 (aldehyde dehydrogenase 3 family member A1)
- PF4 (platelet factor 4)
- PDZK1IP1 (PDZK1 interacting protein 1)
- DNAJC12 (DnaJ heat shock protein family (Hsp40) member C12)
- PLAAT4 (phospholipase A and acyltransferase 4)
- SYNE2 (spectrin repeat containing nuclear envelope protein 2)
- COL2A1 (collagen type II alpha 1 chain)
- NEAT1 (nuclear paraspeckle assembly transcript 1)
- IGFBP5 (insulin like growth factor binding protein 5)
- TPP1 (tripeptidyl peptidase 1)
- CFB (complement factor B)
- TSKU (tsukushi, small leucine rich proteoglycan)
- WFDC2 (WAP four-disulfide core domain 2)
- LCN2 (lipocalin 2)
- SLC7A11 (solute carrier family 7 member 11)
- PROM1 (prominin 1)
- ATF3 (activating transcription factor 3)
- STAB1 (stabilin 1)
- BPIFA1 (BPI fold containing family A member 1)
- MUC4 (mucin 4, cell surface associated)
- SERPINA3 (serpin family A member 3)
- ELF1 (E74 like ETS transcription factor 1)
- PTPRC (protein tyrosine phosphatase receptor type C)
- SULT1A1 (sulfotransferase family 1A member 1)
- SAT1 (spermidine/spermine N1-acetyltransferase 1)
- C1QB (complement C1q B chain)
- CAPN1 (calpain 1)
- AKR1C2 (aldo-keto reductase family 1 member C2)
- FGG (fibrinogen gamma chain)
- PYCR1 (pyrroline-5-carboxylate reductase 1)
- NUPR1 (nuclear protein 1, transcriptional regulator)
- KLHL24 (kelch like family member 24)
- SLC6A8 (solute carrier family 6 member 8)
- XIST (X inactive specific transcript)
- GDF15 (growth differentiation factor 15)
- GPX2 (glutathione peroxidase 2)
- SELENOP (selenoprotein P)
- CBS (cystathionine beta-synthase)
- TXNIP (thioredoxin interacting protein)
- IDS (iduronate 2-sulfatase)
- AKR1C1 (aldo-keto reductase family 1 member C1)
- P4HTM (prolyl 4-hydroxylase, transmembrane)
- FCGBP (Fc gamma binding protein)
- CXCL2 (C-X-C motif chemokine ligand 2)
- STC2 (stanniocalcin 2)
- IKZF1 (IKAROS family zinc finger 1)
- CST1 (cystatin SN)
- RASGRP1 (RAS guanyl releasing protein 1)
- HMOX1 (heme oxygenase 1)
- SLC67A1 (solute carrier family 67 member 1)
- DNASE2 (deoxyribonuclease 2, lysosomal)
- GNAI1 (G protein subunit alpha i1)
- HS2ST1 (heparan sulfate 2-O-sulfotransferase 1)
- EIF4B (eukaryotic translation initiation factor 4B)
- AKR1B10 (aldo-keto reductase family 1 member B10)
- HBB (hemoglobin subunit beta)
- ASNS (asparagine synthetase (glutamine-hydrolyzing))

Down-regulated or lower (97):
- DUSP4 (dual specificity phosphatase 4)
- VRK1 (VRK serine/threonine kinase 1)
- STMN1 (stathmin 1)
- PLK1 (polo like kinase 1)
- MCM7 (minichromosome maintenance complex component 7)
- HAT1 (histone acetyltransferase 1)
- TMPO (thymopoietin)
- CDCA4 (cell division cycle associated 4)
- MCM4 (minichromosome maintenance complex component 4)
- GLIPR1 (GLI pathogenesis related 1)
- KRT6B (keratin 6B)
- RANBP1 (RAN binding protein 1)
- ASF1B (anti-silencing function 1B histone chaperone)
- TUBB4B (tubulin beta 4B class IVb)
- MCM3 (minichromosome maintenance complex component 3)
- RFC3 (replication factor C subunit 3)
- TUBB3 (tubulin beta 3 class III)
- CEP55 (centrosomal protein 55)
- PBX3 (PBX homeobox 3)
- FSCN1 (fascin actin-bundling protein 1)
- TUBB (tubulin beta class I)
- TYMS (thymidylate synthetase)
- NEMP1 (nuclear envelope integral membrane protein 1)
- DUSP5 (dual specificity phosphatase 5)
- HSD17B6 (hydroxysteroid 17-beta dehydrogenase 6)
- PDLIM3 (PDZ and LIM domain 3)
- EMP3 (epithelial membrane protein 3 (MAM blood group))
- RRM2 (ribonucleotide reductase regulatory subunit M2)
- GREM1 (gremlin 1, DAN family BMP antagonist)
- NCAPG (non-SMC condensin I complex subunit G)
- ZWINT (ZW10 interacting kinetochore protein)
- MYBL1 (MYB proto-oncogene like 1)
- CDC6 (cell division cycle 6)
- ANXA3 (annexin A3)
- TUBB6 (tubulin beta 6 class V)
- USP7 (ubiquitin specific peptidase 7)
- TOP2A (DNA topoisomerase II alpha)
- GINS2 (GINS complex subunit 2)
- MSN (moesin)
- CENPU (centromere protein U)
- MCM5 (minichromosome maintenance complex component 5)
- FEN1 (flap structure-specific endonuclease 1)
- SMC4 (structural maintenance of chromosomes 4)
- UPP1 (uridine phosphorylase 1)
- MCM10 (minichromosome maintenance 10 replication initiation factor)
- DTL (denticleless E3 ubiquitin protein ligase adapter)
- KIF20A (kinesin family member 20A)
- ANXA1 (annexin A1)
- MALL (mal, T cell differentiation protein like)
- CDK1 (cyclin dependent kinase 1)
- MAP7 (microtubule associated protein 7)
- PRC1 (protein regulator of cytokinesis 1)
- HJURP (Holliday junction recognition protein)
- HMGA2 (high mobility group AT-hook 2)
- PHLDA2 (pleckstrin homology like domain family A member 2)
- UBE2C (ubiquitin conjugating enzyme E2 C)
- CD83 (CD83 molecule)
- THBS1 (thrombospondin 1)
- MGLL (monoglyceride lipase)
- BZW1 (basic leucine zipper and W2 domains 1)
- COTL1 (coactosin like F-actin binding protein 1)
- PCNA (proliferating cell nuclear antigen)
- PLAT (plasminogen activator, tissue type)
- PARP2 (poly(ADP-ribose) polymerase 2)
- TNC (tenascin C)
- RRM1 (ribonucleotide reductase catalytic subunit M1)
- AZGP1 (alpha-2-glycoprotein 1, zinc-binding)
- IFRD2 (interferon related developmental regulator 2)
- ATAD2 (ATPase family AAA domain containing 2)
- TGFBR2 (transforming growth factor beta receptor 2)
- VIM (vimentin)
- PDLIM4 (PDZ and LIM domain 4)
- MAP4K4 (mitogen-activated protein kinase kinase kinase kinase 4)
- CYP27B1 (cytochrome P450 family 27 subfamily B member 1)
- CCNF (cyclin F)
- INHBA (inhibin subunit beta A)
- DUSP6 (dual specificity phosphatase 6)
- PNP (purine nucleoside phosphorylase)
- SCGB1D2 (secretoglobin family 1D member 2)
- FLRT2 (fibronectin leucine rich transmembrane protein 2)
- MELK (maternal embryonic leucine zipper kinase)
- FOSL1 (FOS like 1, AP-1 transcription factor subunit)
- NT5E (5'-nucleotidase ecto)
- CDC25A (cell division cycle 25A)
- QDPR (quinoid dihydropteridine reductase)
- TUBA4A (tubulin alpha 4a)
- SERPINE2 (serpin family E member 2)
- LBR (lamin B receptor)
- BIRC5 (baculoviral IAP repeat containing 5)
- CHEK2 (checkpoint kinase 2)
- FIS1 (fission, mitochondrial 1)
- F3 (coagulation factor III, tissue factor)
- CCNA2 (cyclin A2)
- CSE1L (chromosome segregation 1 like)
- FXYD5 (FXYD domain containing ion transport regulator 5)
- TACC3 (transforming acidic coiled-coil containing protein 3)
- RFC2 (replication factor C subunit 2)
